semustine-7492
Homo sapiens, Harmonizome dataset CMAP Signatures of Differentially Expressed Genes for Small Molecules

Set type: small molecule perturbation
Association: gene-small molecule associations by differential expression of gene following small molecule perturbation
Measurement: gene expression by microarray

Increased expression (98):
ABHD4, ADCK2, AKR1B10, AKR1C1, AKR1C2, AKR1C3, AMIGO2, ANXA10, APH1B, ARG2, ATOSB, B4GALNT1, BCKDHB, BMAL1, C1orf56, CA9, CACFD1, CBS, CDIP1, CDKN1C, CEBPA, CENPO, CGREF1, CLU, CNR2,
CSGALNACT2, DDIT3, DHRS9, DMTN, DNAJB12, DNAJB4, DNAJB9, FEM1B, FER, GABARAPL1, GCLC, GCLM, GK, HEMK1, HERPUD1, HMOX1, HSPA1A, HSPA6, IDS, IKZF5, IL15RA, ISL1, JUND, KCTD15, KIFC3,
KLHL25, LAMP1, LIG4, MAP3K12, MAX, NFATC1, NPHP1, NR4A2, NUPR1, NXPE3, OSGIN1, P4HA2, PACS1, PHF7, PI4K2A, PIK3CD, PLK3, PLSCR4, PTPN21, PXMP4, RNASEH2B, RNF19A, SLC20A2, SLC22A5, SLC35A2,
SLC7A11, SNAPC4, SRC, ST6GALNAC4, STOML1, STX7, SYNGR1, TCTN1, TDRKH, TEX261, TMEM259, TPP1, TRIM16, TRMO, UROD, VPS33A, WDTC1, ZBTB20, ZC2HC1C, ZNF37BP, ZNF43, ZNF783, ZSCAN31

Decreased expression (99):
- ADAMTS3 (ADAM metallopeptidase with thrombospondin type 1 motif 3)
- ADRB2 (adrenoceptor beta 2)
- ANKFY1 (ankyrin repeat and FYVE domain containing 1)
- ARPIN (actin related protein 2/3 complex inhibitor)
- ARRB1 (arrestin beta 1)
- ARSJ (arylsulfatase family member J)
- ASAP1 (ArfGAP with SH3 domain, ankyrin repeat and PH domain 1)
- ATAD2 (ATPase family AAA domain containing 2)
- ATAD5 (ATPase family AAA domain containing 5)
- ATAT1 (alpha tubulin acetyltransferase 1)
- ATG10 (autophagy related 10)
- BEX4 (brain expressed X-linked 4)
- BMP4 (bone morphogenetic protein 4)
- CAND2 (cullin associated and neddylation dissociated 2 (putative))
- CCN2 (cellular communication network factor 2)
- CD70 (CD70 molecule)
- CHMP6 (charged multivesicular body protein 6)
- CHN1 (chimerin 1)
- CISH (cytokine inducible SH2 containing protein)
- CLCN2 (chloride voltage-gated channel 2)
- CLN6 (CLN6 transmembrane ER protein)
- CLSTN3 (calsyntenin 3)
- COL9A3 (collagen type IX alpha 3 chain)
- CSRNP3 (cysteine and serine rich nuclear protein 3)
- DBF4B (DBF4B-CDC7 kinase regulatory subunit)
- DCAF4 (DDB1 and CUL4 associated factor 4)
- DENND2D (DENN domain containing 2D)
- DHX57 (DExH-box helicase 57)
- DNAJA4 (DnaJ heat shock protein family (Hsp40) member A4)
- DNAJC28 (DnaJ heat shock protein family (Hsp40) member C28)
- DNMT3A (DNA methyltransferase 3 alpha)
- DPY19L2P2 (DPY19L2 pseudogene 2)
- DUSP13B (dual specificity phosphatase 13B)
- FMO4 (flavin containing dimethylaniline monoxygenase 4)
- GBX2 (gastrulation brain homeobox 2)
- GIT1 (GIT ArfGAP 1)
- GLB1L (galactosidase beta 1 like)
- GLI3 (GLI family zinc finger 3)
- GMIP (GEM interacting protein)
- GNL3LP1 (G protein nucleolar 3 like pseudogene 1)
- GPR137B (G protein-coupled receptor 137B)
- H1-0 (H1.0 linker histone)
- H1-3 (H1.3 linker histone, cluster member)
- H4C3 (H4 clustered histone 3)
- HELLS (helicase, lymphoid specific)
- HHLA1 (HHLA1 neighbor of OC90)
- HLA-DMB (major histocompatibility complex, class II, DM beta)
- HOXC10 (homeobox C10)
- IFIT3 (interferon induced protein with tetratricopeptide repeats 3)
- IFT54 (intraflagellar transport 54)
- IGSF3 (immunoglobulin superfamily member 3)
- IL1B (interleukin 1 beta)
- INE1 (inactivation escape 1)
- LOC730101 (uncharacterized LOC730101)
- LRRK1 (leucine rich repeat kinase 1)
- MAP3K14 (mitogen-activated protein kinase kinase kinase 14)
- MMP10 (matrix metallopeptidase 10)
- MX1 (MX dynamin like GTPase 1)
- MXD3 (MAX dimerization protein 3)
- MYH15 (myosin heavy chain 15)
- MYLK (myosin light chain kinase)
- NDE1 (nudE neurodevelopment protein 1)
- NOD1 (nucleotide binding oligomerization domain containing 1)
- OR7A10 (olfactory receptor family 7 subfamily A member 10)
- PARM1 (prostate androgen-regulated mucin-like protein 1)
- PGGT1B (protein geranylgeranyltransferase type I subunit beta)
- PHC1 (polyhomeotic homolog 1)
- PID1 (phosphotyrosine interaction domain containing 1)
- PLEKHA6 (pleckstrin homology domain containing A6)
- PODNL1 (podocan like 1)
- PRF1 (perforin 1)
- PRKAA2 (protein kinase AMP-activated catalytic subunit alpha 2)
- PRPF38B (pre-mRNA processing factor 38B)
- PTPN14 (protein tyrosine phosphatase non-receptor type 14)
- PTX3 (pentraxin 3)
- RHOBTB2 (Rho related BTB domain containing 2)
- RUSC2 (RUN and SH3 domain containing 2)
- SCAI (suppressor of cancer cell invasion)
- SCEL (sciellin)
- SCRG1 (stimulator of chondrogenesis 1)
- SDC3 (syndecan 3)
- SLC25A40 (solute carrier family 25 member 40)
- SMPD2 (sphingomyelin phosphodiesterase 2)
- SNRPN (small nuclear ribonucleoprotein polypeptide N)
- SP4 (Sp4 transcription factor)
- SPATA7 (spermatogenesis associated 7)
- SULT2B1 (sulfotransferase family 2B member 1)
- SYNPO (synaptopodin)
- TAF4B (TATA-box binding protein associated factor 4b)
- TAOK1 (TAO kinase 1)
- TM4SF5 (transmembrane 4 L six family member 5)
- TRAIP (TRAF interacting protein)
- TUBGCP5 (tubulin gamma complex component 5)
- TXK (TXK tyrosine kinase)
- WDR47 (WD repeat domain 47)
- WDR76 (WD repeat domain 76)
- ZBTB38 (zinc finger and BTB domain containing 38)
- ZNF219 (zinc finger protein 219)
- ZNF667 (zinc finger protein 667)
